Organism: Homo sapiens
Source: Enrichr library LINCS L1000 Chem Pert
Set type: genes differentially expressed after treatment with a drug or compound
Resource: https://clue.io/

Up-regulated or higher (5):
PLCE1 PGGT1B KCND3 PRPF18 EXOSC4

Down-regulated or lower (1):
NTRK2

Gene set: CPC009 PC3 6H-BRD-K25320246-10.0
